Organism: Homo sapiens
Source: Enrichr library Sciplex Drug Perturbation Signatures 2025
Set type: genes differentially expressed after treatment with a drug or compound
Resource: https://jaspar.elixir.no/

Up-regulated or higher (499):
GINM1, ITGAV, PBX1, TADA3, NT5C2, LARP1, EIF3H, CD24, PIK3CA, DIP2A, CDK13, EPS15L1, DYNC1H1, RPS16, ZNF398, DICER1, RPL37, TRAPPC10, RPRD1B, SOD1, ADAR, KRT81, ARPC4-TTLL3, FUS, BAZ1B,
RPL7A, NUP210, TRUB2, RNF4, BASP1, PCDH7, CDCA4, KCTD20, COP1, TNPO3, CCDC138, FAM120A, PTGES2, ARHGAP35, MED13L, USP32, RPS6KA3, UBE2I, TXNIP, PDXK, SF3B3, OSBPL1A, CTCF, RNF10, VMP1,
ST3GAL1, CLASRP, NR6A1, WDR70, UBL4A, NUBPL, STAT1, MEGF9, THOC7, GPBP1, PPM1L, REST, GRAMD1A, POM121C, CCT4, DIAPH1, R3HDM1, SHISA9, FANCA, RPL9, IFI27, MLPH, FTH1, MARVELD2, SAE1,
CEP128, CWF19L1, PSME4, CCSER1, CENPP, INO80D, CLTC, TMBIM6, ZFAND3, ITPRID2, BRI3BP, SCCPDH, PTPRK, N4BP3, R3HCC1L, ARID4B, SLC7A2, MLEC, THUMPD1, ATP9A, CNTROB, RPL7, ROBO1, SLX4IP, AMMECR1,
RPL32, RNF169, ANP32A, AURKA, USP15, SENP6, UTRN, SPAG7, TARS1, ARHGAP12, TAF15, PRXL2A, RPL36A, MORF4L1, KPNB1, SLMAP, CHMP4B, GATAD2B, UBR5, NUP210L, SUCO, UBR3, RNASE3, HECTD1, SLF1,
CMSS1, TASP1, CAMK2N1, HSPA9, MTHFD1, UBE3D, FBXW11, ATP1B1, RTN4, KYNU, CSNK1A1, ZMYND8, ALCAM, PARN, HIVEP3, SEC31A, RPL11, BLM, EXOC5, ZCCHC7, ZNRF3, TOMM20, PRIM2, SERBP1, FUCA2,
HYOU1, RAD51C, PSMB5, CBX5, ATXN7, RPS23, RNF213, TBL1XR1, CYBA, PARD3, DENND4C, CLDN3, RPS2, SKA2, LIMS1, KDM4B, GNPTAB, NAP1L1, ATRNL1, SPIRE1, RAD51B, RAB3D, MAPKAP1, RPL13A, RPL19,
DHCR7, EEF1A2, VPS45, MUC16, GPBP1L1, CCND1, PEX14, ECI1, ACTN4, UBE2K, NBPF11, MGAT5, VPS72, MECOM, PTPRF, PHIP, PRPF6, LIMD1, GLMN, PCCA, CCNYL1, GLG1, HMCN1, WDR20, OXR1,
RPL12, LGALS3, CENPE, FNDC3B, BCAS1, NCOA6, SLCO3A1, WDHD1, THSD4, SON, PHLDA2, SPIDR, GTF3A, NCKAP5, MMS22L, ATF7IP, TRAF3, INPP4B, IFI6, PROC, CNNM4, APBB2, MTMR4, MBOAT7, GPRC5A,
ATP2B1, RACK1, LSM4, MDGA2, SRRM2, ERBB4, TRAPPC9, PHTF2, KLHDC10, ATRN, BAZ1A, CCNK, OGA, RABL6, TRIM14, VPS36, CLIP1, LNPEP, PXMP2, PTEN, SRPK1, SBNO1, RCOR3, ANKRD27, DOCK1,
SH3D19, BCAP31, DOCK9, CHMP1A, SYNE2, SREK1, FZR1, ERGIC1, CELSR2, ATXN7L3B, MRTFA, FUT8, RCAN2, NELFCD, ATG7, TLK2, PURA, SLC4A7, RPS6, PIP5K1A, VPS39, MYOF, EPN2, NAA38, PRRC2C,
EVL, TUT7, ANKFY1, CHD9, EPHA4, SRGAP2C, DROSHA, GRB2, IPO9, ZFYVE9, MCM10, NUP160, ARRDC3, IGFBP5, KANSL3, TBC1D22A, SAP30BP, RALGAPA1, RAB14, MAP3K3, CLASP2, COA1, AAGAB, MACROD2, ZNF562,
GGNBP2, ATAD2, ATRX, RTN3, BCAS3, STAT2, TBL1X, PER3, CSAD, SFSWAP, TM7SF2, SCD, WSB1, RABGAP1L, PACS2, FAF1, PCNT, RPL6, UBE2E2, SUPT16H, CHD1, EIF4B, STXBP5, ATL2, POLR3A,
LCORL, GLI3, XRRA1, OAZ1, CNOT4, RPS8, CD63, CHD6, IQGAP1, UBAP2, CTDSPL2, SERINC5, MBTD1, GNA14, MSI2, ARMCX5-GPRASP2, FTO, NEMF, GTPBP4, DST, NBPF12, RPL37A, PMEPA1, ANKRD28, HS3ST3A1,
IGSF1, SPATA13, PTPRG, VSIG10, BCL2, RPLP0, ZMYM4, GPR107, TAF7, SLC25A21, MAL2, CSE1L, GNAI2, MPHOSPH10, OPA3, RIGI, GFOD2, MED13, RBM33, RPAP2, PLEKHA7, NAA15, SCAF8, POTEF, NT5C3A,
TMEM150C, IRS1, FLNA, OCIAD1, DDB2, EXT1, KIF5B, PLA2G12A, CALU, SDK1, TNRC6A, AMBRA1, BPNT2, SSR3, RPS12, SEPHS1, GPD2, SYNCRIP, SPTBN1, KMT2E, MAN2A1, AGAP1, PLSCR1, TMOD3, ZNF609,
WDR33, GXYLT1, SETD5, CDK19, KMT2A, RAD54L2, SBF2, GPHN, DAAM1, GOLGA3, PKN2, ULK4, SMURF1, VPS13D, CPT1A, CREBBP, CTBP2, HMGN1, MBD5, FBXW4, VPS29, CPEB2, COMMD10, BRD2, ATP8B1,
TANC2, NKTR, RPS27, GSPT1, FOXO3, KMT2C, PLEKHA6, ADARB1, PPM1D, KPNA1, ADISSP, SEC63, SNX6, RAB18, NRG3, PDSS2, ATL3, ARSG, WDFY3, BRIP1, DGKH, ZBTB7A, MLH1, PDS5A, TTC17,
RXRA, CNNM2, CALM1, KDELR2, SEMA3C, XYLT2, ERGIC2, CSTB, GREB1, CLTB, TMEM64, SYT10, WDR26, VPS13B, RAB7A, EEF1A1, METRN, IMMP2L, RPL15, SIPA1L3, SYTL2, NRCAM, AKIRIN2, MARK3, U2SURP,
SH3BP5, CCDC6, ZNF780B, PPP3CA, UBA2, WDR43, HERC1, EEF2, TRIM44, PKP4, SPTSSB, MYO1B, ZNF91, RPL3, TFF3, GATA3, HERC4, DSCAM, SMG6, EP300, TRIO, RAB22A, HSP90B1, RBM3

Down-regulated or lower (500):
ABAT, ABCC1, ABHD2, ABL1, ACACA, ACER2, ADAMTS19, ADCY1, ADIPOR2, AFF1, AGFG1, AGO2, AGR2, AGTPBP1, AK1, AKAP9, ANKRD12, ANKRD23, ANKRD50, ANO10, ANXA4, AOPEP, AP2M1, APLP2, APOD,
ARFGEF1, ARHGEF3, ARL6IP1, ATAD2B, ATG13, ATP11C, ATP1A4, ATP6V0E1, ATRAID, AUTS2, AVEN, B4GALT1, BANP, BAZ2B, BCAS2, BCAS4, BIRC5, BIRC6, BLTP3B, BMAL2, BMP7, BPTF, BRD4, BRMS1L, BSG,
BTG1, BTRC, CA8, CAB39, CALCR, CALR, CAMK2G, CAMKMT, CANX, CAPZA1, CBR4, CCAR1, CCDC124, CCDC137, CCDC47, CCDC88C, CCT3, CCT7, CD81, CD9, CDC37, CDC42, CDC42SE1, CDK5RAP2, CDR2,
CELSR1, CEMIP2, CHD8, CLASP1, CLCN7, CLIC1, CLIC4, CLTA, CLU, CMTM4, COBLL1, COG5, COIL, COPE, COPS6, COPZ1, COX6A1, CPLANE1, CRACD, CROCC, CRYBG1, CSNK2A2, CSRP1, CST3, CTTN,
CUL5, CUX1, DAND5, DDX42, DDX5, DENND1A, DENND1B, DENND5B, DGKZ, DLC1, DLG1, DLG5, DMXL1, DNAJB6, DNAJC11, DOCK5, DSPP, DSTN, DTNB, EAPP, ECD, ECE1, ECHS1, EEFSEC, EIF2AK1,
EIF2S1, EIF4G3, ELAPOR1, ELAPOR2, ELOF1, ELOVL6, EMC10, ENO1, ENTREP1, EP400, EPB41L2, ERBB3, ESR1, EXOC4, EXOSC1, FAF2, FANCI, FAU, FBH1, FCHSD2, FGD4, FIS1, FLNB, FREM2, G3BP2,
GALNT3, GALNT6, GAPDH, GFRA1, GIPC1, GLE1, GLO1, GNGT1, GOLPH3, GPATCH8, GPC6, GREB1L, GRHL2, GSE1, H1-10, H2AZ1, HACD3, HDAC8, HDGF, HDLBP, HIF1A, HIPK1, HIPK2, HNRNPC, HS6ST3,
HSPA8, HSPB1, IDE, IGF1R, IGSF3, IL17RA, IMMT, INSR, INTS13, INTS2, IRF2BPL, IRS2, JAK2, JARID2, JMY, KARS1, KATNIP, KAZN, KCNK1, KCNK6, KLHL8, KPNA6, KRT18, KRT8, LAMA5,
LAPTM4A, LARGE1, LCOR, LDLR, LITAF, LLGL2, LOC112694756, LONP2, LONRF2, LPGAT1, LPP, LRP1B, LRRFIP1, LRRFIP2, LURAP1L, MACC1, MACO1, MAGED2, MALRD1, MAN1A2, MAP2K1, MAP3K5, MAP4K3, MAPK9, MAPKAPK2,
MARF1, MBD4, MCU, MED27, MEF2A, MICU1, MIPOL1, MLLT10, MLLT3, MPP2, MPP7, MPRIP, MRPL13, MRPS14, MRPS34, MTCL2, MTSS1, MTUS1, MYO1E, MYO5A, MZT2A, MZT2B, N4BP2L2, NCOA3, NCOA5,
NDUFAF6, NDUFB10, NEBL, NEDD8, NF1, NFIB, NHERF1, NHP2, NHSL1, NINJ1, NOL10, NOS1AP, NPAS2, NPAS3, NPDC1, NPLOC4, NR2F2, NRIP1, NUDC, NUP98, OGDH, OS9, P4HB, PAFAH1B1, PAK4,
PARD6B, PATJ, PAWR, PBRM1, PCLO, PCNX2, PCYOX1, PDE8A, PDZRN3, PEBP1, PGP, PHB2, PHF14, PHF3, PHPT1, PHYKPL, PI4KA, PIEZO1, PIK3R1, PKM, PLEC, PLEKHF2, POLK, POLR2A, POLR2L,
PPDPF, PPP1R15B, PPP2R3C, PPP2R5E, PRDX5, PRKCI, PRKD2, PRKRIP1, PRMT1, PRPSAP1, PRRC2A, PRSS23, PSEN1, PSMA4, PSMD6, PSME1, PTGES3, PTP4A2, PTPRA, R3HDM2, RAB10, RAB1A, RABEP2, RAD23B, RAD9A,
RALGPS2, RAPGEF1, RB1CC1, RC3H2, RCC1, RDH11, RECQL, RECQL5, REEP5, RFWD3, RFX3, RFX7, RHEB, RHOA, RHOBTB3, RHPN2, RNASE1, RNASE7, RNF115, RNF24, RPL21, RPL23, RPL26, RPL27A, RPL35,
RPL39, RPL7L1, RPLP1, RPRD2, RPS15, RPS18, RPS19, RPS24, RPS27A, RPS3, RPS9, RPSA, RUNX1, RYBP, SAMD8, SCAI, SCD5, SDC1, SDCCAG8, SEC11A, SEC24A, SEC24D, SETDB1, SETX, SF3B2,
SH3YL1, SHANK2, SIAH2, SIDT1, SIL1, SIPA1L1, SKI, SLC1A5, SLC25A1, SLC25A29, SLC27A1, SLC2A10, SLC35F5, SLC39A6, SLC44A1, SLC75A1, SLC9A7, SMAD3, SMARCA4, SMCHD1, SMIM44, SMYD3, SNX24, SPAG9, SPATS2,
SPG7, SPOPL, SPPL2A, SQSTM1, SSR2, ST3GAL2, STARD13, STK24, STK38, STRBP, STX12, STX6, SULF2, SUMF2, SUPT20H, SVIL, SYCP2, SYNJ2BP, SYPL1, SYT1, SYT12, TACC1, TAF2, TAGLN2, TBCK,
TCF12, TENM3, TEX2, TFDP2, THRAP3, TIMP3, TLE1, TLE3, TMEM120B, TMEM178B, TMEM184B, TMEM87A, TMF1, TNK2, TNKS2, TOR1AIP2, TPM3, TPM4, TRAP1, TRERF1, TRIM24, TRIM25, TRIM28, TRIP12, TRPM7,
TRPS1, TSC22D1, TUBA1B, TULP4, UACA, UBA1, UBAC2, UBAP2L, UBB, UBE2B, UBE2D3, UBE2G1, UBE2G2, UBR2, UGDH, UNC13B, UQCRC2, USP25, USP42, USP8, UTP20, VPS35L, VPS53, VTI1A, WAC,
WASHC5, WDPCP, WDR44, WEE1, WWOX, WWP1, XPO5, XPO6, XRCC5, YES1, YWHAE, YWHAZ, ZDHHC20, ZER1, ZFAND6, ZFC3H1, ZFHX3, ZFP36L2, ZFPL1, ZFR, ZHX2, ZMYM2, ZNF282, ZNF654, ZSWIM6

Set: MCF7 CIMETIDINE 10UM 24H
